Increased/decreased drug resistance in HAP-1, Imatinib mesylate 35 µM
Homo sapiens, BioGRID ORCS

The authors screened for human ubiquitin pathway genes, including 629 E3 ubiquitin ligases and 56 deubiquitinating enzymes (DUBs), whose knockout led to increased resistance to the specified drug (positive log2fc) or increased sensitivity to the drug (negative log2fc).|Biological process: Signaling

Cells: HAP-1 (Chronic Myelogenous Leukemia Cell Line)
Setup: Drug Exposure, 8 Days, Imatinib mesylate 35 µM
Phenotype: response to chemicals
Library: CRISPRn (Hundley, 2021) (CRISPRn, knockout, Cas9)
Format: Pool, positive and negative selection
Genes scored: 697
Analysis: Log2 Fold Change (L2FC)
Hit criterion: Score.1 (Log2FC) <= -0.3 AND Score.2 (p-Value) <= 0.01 OR Score.1 (Log2FC) >= 0.3 AND Score.2 (p-Value) <= 0.01
Study: Hundley FV (2021), PMID 33539788

Hits (4):
- AMFR (autocrine motility factor receptor): Log2FC -0.516
- MARCHF6 (membrane associated ring-CH-type finger 6): Log2FC -0.329
- ZBTB10 (zinc finger and BTB domain containing 10): Log2FC -0.307
- MYLIP (myosin regulatory light chain interacting protein): Log2FC 0.368
